Regulation of transcription in THP-1, AZD5576 (CDK9i) 170.0 nM
Homo sapiens, BioGRID ORCS

Hit genes were enriched in a population which retained transcription (based on EU incorporation and FACS)  in the presence of CDK9i

Cells: THP-1 (Monocytic Leukemia Cell Line)
Setup: Drug Exposure, 16 Hours, AZD5576 (CDK9i) 170.0 nM
Phenotype: RNA accumulation
Library: Brunello (human) (CRISPRn, knockout, Cas9)
Format: Pool, phenotype screen
Genes scored: 20104
Analysis: MaGeCK
Hit criterion: Score.2 (p-Value) < 0.1 AND Score.4 (sgRNA number) > 3.0
Study: Vervoort SJ (2021), PMID 34004147

Hits (5):
- ZNF146 (zinc finger protein 146): MAGeCK pos score 1.26e-05
- INTS6 (integrator complex subunit 6): MAGeCK pos score 1.32e-05
- PDHA1 (pyruvate dehydrogenase E1 subunit alpha 1): MAGeCK pos score 7.96e-05
- PSMB1 (proteasome 20S subunit beta 1): MAGeCK pos score 0.000111
- RPL3 (ribosomal protein L3): MAGeCK pos score 0.000149
